CPC003 PC3 24H-wortmannin-10.0
Homo sapiens, Enrichr library LINCS L1000 Chem Pert

Set type: genes differentially expressed after treatment with a drug or compound
Resource: https://clue.io/

Up-regulated or higher (97):
ASMT, CCNA2, CRY2, ASCL3, DPM2, DENR, CTNNAL1, AOX1, SPACA9, MISP, SLC25A46, FUBP1, EI24, PNP, FOXF1, ARID1A, FERMT2, COPS8, RABL6, HK1, ATXN7L1, HIC2, BHLHE40, DPT, PHKB,
AKT3, AMDHD2, EIF1AX, POP4, OGFRL1, APOBR, SMARCA4, DUSP22, AP1S1, H2BC8, APEH, HTR5A, DNAH3, JPT2, FBXO11, GRM4, SPAG7, AK2, RAE1, ANK1, CRBN, ACTG1, ATP2B1, PPP2R3C, GSTT4,
FRS2, BLCAP, ACSBG1, PPIL2, CTAGE11P, HUS1, ATF2, CRYZ, GPATCH8, C1QA, CD47, CRH, CFH, HDAC6, INTS3, CASP10, ALOX5AP, DHX38, ART3, CD4, GAL, CLN5, NNT, DST, PKP3,
EHD3, COMMD4, CA4, ALDH1L1, BEX4, GAR1, ALG12, DNAH6, CGREF1, C1QB, CYLD, ASIC2, HFE, ADCYAP1, GAB2, ARID5B, CREM, ESR1, RSU1, ARTN, CYP4A11, APOE

Down-regulated or lower (140):
FAM215A CAMK2G FGF18 ADAM5 SACK1E DBN1 DDR1 DCAKD UBE3B LSR CTSB EIF4G1 GABRG2 ARAP3 HMGCS1 GTF2A1 ACTA1 CD84 AMH GRN ANKRD12 BZW1 CENPA FLJ11292 BNIP3
DYNC1LI1 APAF1 HOMER3 GPX7 COL5A1 COX5B GPATCH3 COA1 ASB1 ALOX12B STAT5B GTPBP4 CYP2C9 ALOX12 AURKA COL4A6 ARHGDIB IFNA14 COLGALT2 BCL6 PAFAH1B3 CDC16 DAXX GMIP ACTB
CDH18 GNB3 TES ACTR5 ARHGAP26 HAL ADRB2 FERMT2 H2AZ2 MYL9 ADGRE3 BTN3A1 GPLD1 ATP6V1D ASB4 FGFR2 CES3 CHRNA4 ARL1 ZC2HC1C ANKRD27 ADGRA2 EPS8L2 RNMT ARHGEF40
DNAJC1 CDKL5 DLX4 ASTN1 PPP1R13B CD86 PTPRC ELMO1 GAPDH CLDN9 NENF CIAO3 ATP8B4 FUBP1 BCAR3 CD47 ANKLE2 ANKRA2 EPHA4 ANKHD1 GUCY1A2 ALAD DDOST CFLAR ADCY1
DSCC1 TRAM2 EED CADM4 GK GUCA2B PSME2 C2CD2 ASNS H2AC6 ANXA5 GAS7 GNAS FRAT2 CDC42EP3 CASK DKC1 GFI1B POU4F3 CYP2W1 PVR OXCT1 GGTLC2 AMBRA1 FRAT1
APPBP2 DDX18 H2AC8 DDX28 CNIH1 PRUNE1 CDC14A MSH6 DEGS1 LAGE3 ACOT13 FOLH1 NRG1 GDF2 DUSP3
